# DNAJA2

Organism: Homo sapiens
Source: Harmonizome dataset CM4AI KOLF21J CRISPRi Gene Perturbation Atlas
Set type: gene perturbation
Association: gene-gene perturbation associations by differential expression of gene A following perturbation of gene B
Measurement: gene expression by RNA-seq

DnaJ (Hsp40) homolog, subfamily A, member 2. The protein encoded by this gene belongs to the evolutionarily conserved DNAJ/HSP40 family of proteins, which regulate molecular chaperone activity by stimulating ATPase activity. DNAJ proteins may have up to 3 distinct domains: a conserved 70-amino acid J domain, usually at the N terminus; a glycine/phenylalanine (G/F)-rich region; and a cysteine-rich domain containing 4 motifs resembling a zinc finger domain. The product of this gene works as a cochaperone of Hsp70s in protein folding and mitochondrial protein import in vitro. [provided by RefSeq, Jul 2008] (NCBI Entrez Gene Database, 10294)

Increased expression (280):
CAPN11, CCL5, SLC15A4, SSMEM1, SIGLEC9, RSPO3, NEU4, LBP, FLI1, MYCT1, PMFBP1, KCNRG, TRIM72, GSTM2, FCGBP, PDZD9, NCAN, SLC22A14, OVGP1, AKAP3, SLFN11, CD93, FAM167B, SLC46A3, CABP4,
BTK, PON3, RIMBP2, SPRR1B, TRPV2, GADL1, FAM110D, CFAP53, C12orf42, LOC102724877, TIE1, CLCF1, RAMP3, PROM2, HRG, RBP4, ACADL, R3HDML, CRYAA, ETV2, KLLN, FSCN3, LRRC10B, CD164L2, RPS6KA4,
OC90, DLL4, S100A2, NPIPA5, STOML1, PTK6, ADH6, TREX2, GPD1, LOC122394732, GBP3, UNC93A, MCHR1, FKBP6, C2orf72, GOLGA6L10, AHNAK2, FMO2, LPIN3, TMPRSS7, TFF3, PAPOLB, TTLL13, CRYZL2P-SEC16B, CARMIL3,
CIMAP2, SPEGNB, APP-DT, LY6S-AS1, MAP3K4-AS1, CTXND1, GREP1, TMEM272, IHO1, CLEC20A, TENT5D, FLACC1, TMEM190, GPR37L1, OR51M1, SLC9A2, IL4, HAPLN1, C10orf67, CYP2F1, INO80B, CHRD, ERVFRD-1, SERTAD4, ITK,
IRF7, VIT, TBX6, SCN7A, KCNT1, PARVG, MLANA, MROH5, HNF1B, LTB, MYO18B, TMEM119, NPIPB7, FGFBP2, STARD6, ARHGAP15, S100G, PCDHB14, NLRP6, SEMG1, CSRNP1, RRH, OR2F1, LIME1, PPP1R14D,
SFRP5, TEX12, ILDR1, PRPH, MXRA5, PLCL1, C2CD4D, MAB21L2, CPA6, PLSCR2, ERICH6, GRIN1, CTAGE15, POF1B, HCRT, LCN1, ZNF624, SLC52A1, CYP26B1, SH2D4B, CRYBA4, SCNN1D, SIGLEC15, SERPINB4, PLA2G2A,
KCNA2, MEIS1, FAM151A, ADAM12, GBX1, CLEC18B, SLC17A7, GOLGA8K, OR52N2, KLHDC1, HLA-G, ABLIM3, PRPH2, PRH2, SCD5, SDR42E2, SLC38A8, PSG9, CFAP126, MOBP, C1orf105, NOTCH4, FAIM2, UFSP1, ANKRD33,
CPZ, RGPD5, GREM2, GRAP2, CST7, CROCC2, NUTM2G, C17orf107, KCNH4, NBPF8, CD177, CEP295NL, ZMYND12, SYTL3, ONECUT3, TULP2, ALLC, PLA2G4A, KCTD4, NKPD1, LPA, STARD5, ZNF396, PCDHGB4, PRAP1,
ACTR3C, GALNT15, KCNJ15, TFAP2E, ANGPTL3, EBF2, TPH2, C2orf81, FSD2, THEMIS2, SLC12A4, ITGA4, ZNF280C, IFITM1, NAA20, INTS7, CTSH, ERCC8, SCLT1, TCP11L2, PTCH2, OR2H2, TGFBI, GSTM4, ARHGAP22,
GNGT1, JPT1, IQCK, EDIL3, TSPAN4, LRFN3, SARNP, ATP6V0C, BAMBI, GBA2, TNFRSF13C, RLN1, ATP6V0A4, ANKRD50, YPEL5, VIPR2, NMU, ACVR2B, MTRR, TIMM8A, HP1BP3, BBS9, LARP7, TOGARAM2, COMT,
ESRP2, POLR3E, MSANTD7, JAG1, MORN2, SPAG5, NPLOC4, BRD7, HGSNAT, C17orf67, PHACTR4, RIPOR2, ZNF383, RMND5B, ARID1A, DUS2, PYROXD2, C16orf89, LPGAT1, AVIL, ERMP1, FEN1, PSME2, NHS, CLPTM1,
SERINC2, CENPO, DUSP14, NOVA1, SKI

Decreased expression (128):
KCNE4, TNS2, SHBG, GLRA1, TP73, MAPK8IP2, F13A1, ZNF823, SERPIND1, GRHL3, FNDC4, IFT70B, MYO3B, NME5, EPSTI1, TMEM79, DNAJA2, OVCH2, GNAT2, OXTR, CYP1B1, TGFB3, SLC23A1, BTBD18, ESRRB,
MAFF, QRFPR, ULBP3, SNTA1, PNPLA5, RSPH10B, ZBTB7C, USP43, CCDC163, FANK1, PELI3, TRIM34, SDS, PCDHGA9, HPS6, ALOX12B, ADI1, MYLK3, PHYHIP, PABPC4L, KRTAP5-11, RSPH14, KIF6, PLA2G7, SYT4,
WDR48, ARAF, ONECUT1, MT1E, PIGQ, RASL10B, INF2, CELF4, CR2, FOXL2NB, TAGLN3, TMEM54, CARMIL2, HARBI1, DRG1, RNF144B, RINL, ZNF14, AAAS, ZNF451, NOL4L, CASZ1, CCNL2, AGAP6, SLC22A31,
EVA1B, CKAP2, TWIST2, TM4SF18, EXOC8, RANGAP1, PCDHA12, HERC3, PTGES3L, TRPM6, ADGRE2, DUSP7, TUBGCP3, MAP2K6, ZMYM4, NKX1-2, RPS6KA6, EFHC1, ETV1, NCKAP1, FLT3, ZFC3H1, DNAAF2, ANAPC11, NDUFS2,
PHLDB3, PELO, DGKI, KHDRBS3, MICU1, ADGRL1, CCDC93, PFN2, CTPS2, E2F8, ADCY3, LARGE2, TASOR, GLI2, CCZ1, TUFM, SOX5, CYSTM1, APOBEC3B, FOXO3B, PKD2L2, TIMM22, PLSCR3, B3GALNT1, MAK16,
PIAS4, ZIC3, NLK
